Organism: Homo sapiens
Source: Enrichr library L1000 Kinase and GPCR Perturbations
Set type: genes differentially expressed after knockdown, knockout, mutation or overexpression of the named gene
Resource: https://clue.io/

Up-regulated or higher (300):
BBS7 PALB2 POLR2A PLSCR2 NUP42 FBXO22 RPL7A SPIDR HCN4 RPLP1 WRNIP1 RPL23A RPS10 SOX15 SPICE1 PPP1R3A HLA-DRB6 EPM2A DRG2 GALR2 ADCY10 RBMXL2 MLN PCDHA10 CES1P1
OMP PIK3R3 ANKRD55 UBR2 POU2F2 PLD2 DISC1 BBS1 CPE SHH SCLY LDHAL6B MORC1 ATP2B3 SPATA1 SLIT3 MAU2 H2BC12 FASTKD4 MYBBP1A MCF2 FAM224A NXF1 ASIP FKBP4
HES2 PIWIL2 GRIN2D HS3ST3B1 PDX1 HCRTR1 NPFF MAP2K5 NTN3 SLC6A2 ZNF550 BLZF1 LOC100130331 LOC257152 RPL9 KRT84 PHAF1 GFOD3P IGHA1 CTAGE1 CYLC2 ADAM5 EXD2 ETV6 FOXL1
ACADVL NPAS1 SDHAP1 DDX43 ZNF384 FCGR1A PLA2G5 MTHFSD NTRK1 SLC7A4 RAB4A GPR132 HLA-DMA PICK1 OR2B6 IRGC LZTS1 GPATCH2L XCR1 RPL13 RARS2 CLTC PLA2R1 PML PLCH2
VPS13C ANKS1B RPS4X CHMP1B INTS14 PPP4R4 CACNA1E APOBEC3F OR1E1 GPR32 H4C7 ARSD IL12B N4BP1 SDHA IFT54 TIMP1 COL19A1 RREB1 H2BC11 ITGB1 POFUT2 VRK3 PDPN JAK3
N4BP2L1 ESRRB PCYT1B GPR135 SMG6 SPAM1 FKBP6 HCG4 CHRNE SIX5 TMOD2 NPVF EEF1AKMT2 CHRNB4 FSCN2 VHL EML3 PCDHB17P KIF25-AS1 OR3A2 FBXW10B GPR157 GPR37L1 KLHL4 NPBWR2
MPIG6B HMGXB3 LOC100130741 ULK4 DIAPH3 LFNG POU4F3 LTB4R2 ELL NEUROG3 TEX15 ZBTB7C TPT1 KRT23 GCKR PDLIM4 DHX34 LINC00837 KLHL35 CUL9 TP53AIP1 C14ORF56 DHX58 SDC1 RPS18
SMNDC1 BTN2A2 TSSK1B NOP14-AS1 SPO11 NAT8B TRGV5 CCDC9 ANKRD36BP2 SLC2A4 ARSF TRBV10-2 OSBPL7 RPS15A HLA-DRB4 RPL30 ZZEF1 ATXN3 DDX4 PDIA2 PDZD7 MVK QTMAN ZPR1P1 ADAMTS7
ZNF79 C5AR2 ALX3 BTBD18 SLC25A42 GRIA4 STEEP1 POU3F1 CACNA1B RANBP3 TRPC5 ADRA1D URB1 TAF6L H3-4 C1orf35 IST1 RPS24 FAM149B1 MOS ZNF442 NBR2 ZNF133 FFAR3 CTNS
RPGRIP1 ZBTB7A GPR25 NDOR1 SCN11A GART SMR3A HTR7P1 PHOX2A GARNL3 STAP2 KNL1 PRKAR1B TRPM3 ACHE TCL6 DHRS12 BLTP3B RPA4 ATG4B CCDC121 A4GALT SLC7A5 RPS12 LPAL2
IL18RAP ETV7 OPRM1 STAM2 CLBA1 SAFB2 ZNF749 S1PR5 RUNX1 ZNF205-AS1 LOC51145 ASTN1 ZNF221 RYR3 NPHP4 KIF26B CDH20 ACRV1 SAA3P APBB2 LINC02249 DRD3 MYO7B MAGEB3 ITSN2
PDE7B OTUB1 FMO6P OPLAH PFN1 PLOD3 SIGLEC6 ZNF80 MR1 CYSLTR1 RGS6 ZNF391 PCDHGA11 STX6 LCOR IDUA IFNA5 NPY2R GNRH1 MYF5 SLC18A3 DTNB SLC6A11 MED9 TNFRSF13B

Down-regulated or lower (300):
MCFD2, TCOF1, PTPN12, ZBTB7B, BLOC1S1, SNX6, VAX2, ST8SIA2, IKBKE, CCNF, HTR6, BET1L, LOC79999, ATP11A, WDR55, PRKCA, HK3, ARK2N, MED25, BBIP1, USP24, MXD3, PTPRJ, DPF1, EPHB2,
ZIC4, UGGT1, GABRR2, PCBD1, ZMAT5, TOE1, ALKBH4, KCNA4, BUB1, GOSR1, ENSA, AP1S1, ERCC6L, CHML, EXOG, SS18L2, TARBP2, SLC22A14, RTN4, SCIN, MTNR1B, KLHL25, SKAP1, CUEDC1, BLTP2,
GFPT1, LINC01711, EFCC1, GPATCH3, AZI2, NRXN1, DELE1, CCNI, CYBB, RASSF8, MTA2, MED8, OXA1L, SIGLEC7, NPHS1, OCLM, ANXA2P3, CDC27, AFF2, MTHFR, PHC3, C13ORF41, KLF12, SLC19A4P, PFKFB4,
RAN, ARIH2, FAM66D, SEC23A, DSTYK, KEL, LOC440434, EHMT1, ARRB1, LAMTOR2, ELP6, CDC25A, ZFYVE9, TCEAL4, HNF1B, ASB7, COLQ, SSTR5, MNX1, DCTN3, ARMC7, FAM110D, GYPA, CCDC82, SGPL1,
OSGEPL1, YY2, HJURP, DRAP1, SLC26A10P, HNRNPA3, CCIN, LRRC75B, TRIM62, ATF6B, SHMT2, ZNF639, LOC644450, FGF17, SKA1, TSPO2, CDC42, TGOLN2, PIGC, TBC1D29P, BRD7P3, GYPB, PLCG1, SUZ12P1, PSG11,
SRSF3, PRKAR2A, CBX8, CNN2, SPTA1, WNT11, MAZ, IFT122, CYP20A1, CUL4B, ERGIC3, ANKHD1, KLF1, TFEB, COPE, ADAM10, RPL31, DMAC2L, HFE, GTF2A1, OSBP2, ATG14, MLLT10, KIR2DS5, FOXN1,
CLDN9, PHF3, RHEB, BTD, NDUFA13, ATAD5, ZNF335, PGM5, FAM222B, SLC25A22, SLC66A3, TMEM209, GATA2, PDPR, MAP3K12, LY6G6E, NRF1, SLC5A5, PSMD2, LILRA1, VIPR2, EIF3A, CEP97, ETFB, WSCD2,
TOMM70, PITX2, NUP93, OAZ3, SLC39A9, AZGP1P1, SLC5A4, CZIB, FBXO11, SLIT1, MBD2, FLOT2, TPT1P8, EIF2D, POM121L2, NCAPH, ST3GAL2, DYRK2, SLC4A1, MMP16, SPAG7, MCM3AP, SLITRK2, TADA3, SRD5A2,
DBF4B, RAPGEF2, SPACA1, STX2, FN1, HOXB9, WASHC5, GDF15, KRT8, ILRUN, KIF24, ATXN7L1, LIMK1, COL13A1, RAB3GAP1, HSPA8, TARDBP, ADISSP, PAICS, DCAF1, BRSK2, CDK7, PPP2R5A, RXRB, MTMR8,
TNK2, DNAJB12, NOL12, NABP2, LYZL6, NUP133, PRKCE, PRR34, ADPRH, ANAPC15, HMGXB4, ARMC6, KCNK7, LENEP, GUCA1B, EPB42, MAPK14, BTBD7, PCDHGB5, TBPL1, MRPL3, PMF1, HNRNPUL2, LOC100127972, B4GALT1,
MSH3, HTR1D, LRRC40, OSBPL10, AHSP, BCL9, NME1, TFIP11, NME6, KRT35, LMAN1, NF2, IFT25, ITGB1BP2, SYN3, MKRN3, CDC25C, GOLGA2, P3H1, HDAC2, POLD1, P2RX2, SOS2, FOXE3, DCAF15,
COX4I1, ARMC8, RHOBTB3, PPP2R3C, CLIC4, PCMT1, IAPP, KCNJ9, IARS2, SSX3, PCIF1, DNAJB2, MRPL9, DKKL1, PHLDB1, XIAP, ALDOAP2, SP3, MRPS14, TUBB, CNGB3, DRG1, ART1, CACNG4, TPRKB

Set: NTRK3 knockdown 96h HEPG2
